Pitavastatin (Calcium)_HEC-1-A
Homo sapiens, Harmonizome dataset Tahoe Therapeutics Tahoe 100M Perturbation Atlas

Pitavastatin (Calcium) perturbation in HEC-1-A cell line (Tahoe Therapeutics)

Set type: drug perturbation
Association: gene-drug perturbation associations by differential expression of gene following drug perturbation
Measurement: gene expression by RNA-seq

Increased expression (100):
CREB5, ERO1A, KDM3A, APP, PPP2R2A, TXNRD1, ELF3, RNF145, NCKAP1, ANKRD10, PARD3, NAMPT, KMT2E, WAC, HSPA5, UGCG, TFG, ZNF292, RLF, USP3, SPTBN1, LRRFIP2, USP9X, MATR3, CCNL1,
TOP2B, FXR1, RHOA, MIER1, PPP1CB, VAPA, KDM6A, RHOB, RAD23B, KMT2C, CTNNB1, YTHDC1, MARCHF6, FHIP1A, CLINT1, SOD2, ABTB2, EREG, UBQLN1, GPCPD1, CCNT2, ZFAND3, SPOPL, CDC73, OGA,
HDAC3, FNBP1L, BTAF1, KDM1A, AGFG1, DHX9, RREB1, EWSR1, PJA2, HELZ, SLC25A36, WDR45B, AFF4, PPP2CA, DHX15, TRA2A, TTK, RBM27, UBA6, SMG7, TMEM39A, NDFIP1, UBE2E1, MTMR3, NFKBIA,
UPP1, ANKRD28, PGK1, HILPDA, PCCB, CASC3, SERINC1, RIOK3, HBP1, CNOT4, LMBRD1, DENND5A, OSBPL9, WDFY3, SNX9, PDIA6, AFDN, RAB11FIP1, HIF1A, UBR5, ELP2, SNX4, TNKS, PREPL, TBL1XR1

Decreased expression (100):
ASPH, SIPA1L3, ALCAM, TMSB10, ACTG1, PRELID2, RAD51B, MT2A, LAMA4, HMGA2, GAPDH, HSP90AA1, IMMP2L, DLC1, BRIP1, VCL, AGAP1, EGFR, FHIT, CCND1, TPM4, LPP, ITGA3, RBMS3, LIMCH1,
BPTF, TBC1D5, OSBPL10, MACROD2, FLNA, CD44, POTEF, DIAPH3, UACA, LAMC2, FTL, PKM, PMEPA1, FLNB, RFC3, HMGA1, SMYD3, HSP90B1, SVIL, RPS8, WWOX, BICD1, MBD5, SHANK2, RPL35A,
ASAP2, TEAD1, KRT7, SSH2, EPB41L2, RPS6, SEPTIN9, RUNX1, PTMA, ATG7, LRBA, MKI67, PATJ, ANXA3, ZBTB20, SMC4, ENO1, TAS2R14, ACTN4, HNRNPA2B1, EHBP1, SRGAP1, PCNX4, TBC1D22A, PCED1B,
RPS19, ERBIN, WWC1, LAMB3, FNIP1, CCDC138, N4BP2L2, ZNF638, TTC3, LDHA, SMURF2, RPL31, SCLT1, NEDD4L, UBASH3B, INTS6, EXOC4, NF1, ASAP1, DOCK1, AEBP2, DENND1A, GPR39, AHNAK, ITGA6
